Gene list: CRCGN015_HEPG2_48H:D14
Species: Homo sapiens
Database: Harmonizome dataset Carcinogenome Chemical Perturbation Carcinogenicity Signatures
Description: 1,1,1-trichloroethane, technical grade 32.81 um perturbation at 48 h in HEPG2 (Carcinogenome)
Set type: small molecule perturbation
Association: gene-small molecule perturbation associations by differential expression of gene following small molecule perturbation
Measurement: gene expression by L1000 assay

Increased expression (5):
TLCD3A COPS7A GRB10 FPGS REV1

Decreased expression (10):
CCNB1 PSMD10 ABL1 RPA3 TM9SF3 SLC35F2 NGRN S100P CXADR MT1X
